Set: STK10 knockdown 96h HT29
Species: Homo sapiens
Database: Enrichr library L1000 Kinase and GPCR Perturbations
Set type: genes differentially expressed after knockdown, knockout, mutation or overexpression of the named gene
Resource: https://clue.io/

Up-regulated or higher (300):
ABO ACOXL ACTL6B ADAM18 ADRB1 AFDN AKAP6 ALOXE3 AMELX AMELY AMOT ANKRD53 AP4E1 APC2 ARK2N ATAD5 ATP4B ATXN2L ATXN3L BAIAP2 BMP15 BMP8A BPY2 BRD7P3 BSN
C13ORF41 CACNG3 CALCR CAMSAP1 CAPN10 CBFA2T2 CBLIF CC2D1A CCDC33 CCNK CCT8L2 CDC14A CDH20 CDK5R1 CDKL5 CFAP43 CHRM5 CHRNA4 CIDEC CLCA3P CMKLR1 CNKSR2 CNOT4 CRHR2 CROCC
CTSD CYP2A7P1 CYP2U1 CYTH1 DCAF13 DCAF4 DCC DDX27 DELEC1 DGCR11 DHDDS DIAPH2-AS1 DLGAP2 DLX4 DNAJC28 DNM2 DOCK5 DOP1A DRD2 DRD3 E2F2 EDA EFNA2 ELOA2 EMC1
ERC2-IT1 ERICH1 ETV3 EXOSC1 EYA3 FAM215A FAM224A FBXW10B FEZF2 FGF16 FGF17 FLJ13224 FOXD2 FOXRED2 FRMPD4 FSHR FUT9 GAD2 GALR1 GCM2 GFI1B GFRA2 GJA9 GLP1R GLRA1
GLRX GNGT1 GP5 GP6 GPR173 GPR39 GPX5 GRIA3 GRIK3 GRIP1 GRM7 GRTP1 H1-1 HAS1 HCRTR1 HDGFL3 HES2 HGC6.3 HNF1A HNF4A HOXB8 HS3ST3B1 HTR1D HTR7P1 IBA57
IFNA1 IFNA2 IL17A IMPG2 ITGB1 JAK3 KCNA3 KCNB2 KCNE2 KCNIP2 KCNK7 KCNV1 KIF5C KLF17P1 KLHL35 KNL1 KRT37 KRTAP1-3 KRTAP4-7 LAMB4 LCOR LEP LILRA5 LINC00837 LINC01558
LINC01711 LMTK2 LOC100093698 LOC100130331 LOC100130741 LOC100131298 LOC100507164 LOC220077 LOC284244 LOC51145 LOC57399 LOC729799 LRRC3 LRRTM2 MAGEC3 MAL MAP1A MAPRE3 MAT2A MBD2 MCFD2 MED25 MGAT5 MIP MIR622
MOCS3 MPIG6B MTMR7 MTNR1A MTSS2 MUSK MYO3A MYT1L NDUFAF5 NECTIN1 NF2 NOL10 NOP14-AS1 NOX3 NPBWR2 NPC1 NPVF NR2F6 NSUN7 NYX OPRM1 OR10C1 OR10H2 OR1A1 OR2B2
OR7C1 OSBPL7 OTUD7B P4HA2 PACC1 PAPOLB PAQR5 PARD6B PCDHA2 PCDHGA1 PDE12 PDE6C PDE7B PDGFB PDPR PHEX PIK3R4 PLA2G2F PLSCR2 POU3F4 PPARA PPIA PPP1R37 PRAMEF12 PRKAG2
PRKN PRO2964 PRPH2 PRRG3 PSKH1 PTPN1 PTPN21 PTPRJ PURG RAP2B RARB RARS2 RASA3 RASAL2 RCVRN RGS12 RPL39L RPS6KA6 RS1 RUNX2 RXFP3 SBNO1 SCN7A SEC14L3 SEMA3D
SENP3 SIGLEC8 SLC12A4 SLC12A6 SLC19A4P SLC25A42 SLC35F6 SLIT1 SMG7-AS1 SNRNP200 SNTB2 SP3P SP4 SPATA31C2 SPO11 ST8SIA2 ST8SIA3 STAMBPL1 TACR1 TAOK2 TAPT1 TBC1D22B TBR1 TCL6 TCP10L3
TEX28 TLX2 TNNI3K TP53AIP1 TRIM46 TRIO TRPC5 TSSK1B TTC22 TTTY2 TUB TULP1 ULK4 VENTXP1 VPS53 YTHDC2 ZBTB33 ZFPL1 ZKSCAN8 ZNF335 ZNF407 ZNF460 ZNF549 ZNF749 ZPR1P1

Down-regulated or lower (300):
MRPS16, PHC3, CEP63, SBSPON, KIF26B, NAA60, RPL23A, EXOC6B, SYCP1, GNAS, MON2, RPS18, DYSF, HCG4B, ICE2, WDR59, TTTY14, PANK4, TRAF3, ATXN3, ACOT11, MYH15, ETNK2, INTS14, ATP1B4,
KIAA0586, NDST4, PARP1, H2AC15, EXOC7, MKS1, DENND4A, NOS2, FAM66D, WDCP, MFSD12, NPHS1, KRT84, MIA2, HADHB, NUDCD3, RAD51D, ENGASE, PPIAL4A, ACKR5, CLCN5, SIX5, LGALS4, CIRBP, PACSIN3,
NKX2-5, PDE3A, NACA2, ETFB, TRMT9B, DFFB, CEBPB, DDX10, NUDT7, GGA3, RBMXL2, H2BC3, SERPINB10, PHAF1, PPP4R4, CST8, POGZ, GTPBP1, FAM153A, CASC3, ZNF510, ABCB11, MYLK3, TIMELESS, SECISBP2,
GDPD2, PARP16, N4BP2L1, EIF5, IFNAR2, DUSP13B, SYNGR1, PQBP1, QTGAL, TAAR3P, ECH1, IKBKB, AGO4, IL5RA, FGF23, LBX1, AP4S1, ZCWPW1, FKBP6, ARHGAP33, IRGC, SIRT5, H4C6, DCLRE1B, SIVA1,
CYP19A1, TXNRD3, ANKRD6, SLF2, FLT4, PPM1F, KIF20B, LMNB2, TAF5L, RPL9, OXCT1, OBP2A, MTR, RPL13, RBPJL, ZKSCAN3, TMEM94, SPECC1L, TAAR2, FAM149B1, POPDC2, FOXJ2, PRND, GABRA6, N4BP1,
FHIP2B, MRC2, TTPA, PLEK, MYL3, GOLGA6A, IGH, ZBTB39, F2RL2, NPHP4, PHF20L1, DPH5, LOC441601, RPS17, LPA, TTC23, ZNF467, GINS3, RPS24, ZP2, CEP104, COL11A2, ANGEL1, OR7E24, SLC24A1,
FOXN3, NISCH, FASTKD4, GATA2, CCDC28B, GPATCH4, SUPT20H, ADD1, SPG21, EPM2A, CD320, TPT1, HMGB1, CHRNE, EXOSC7, MRPL12, ANKRD34C, ABCA5, UNC5C, ARHGAP1, MYO15A, RNASEH2B, NRF1, MYF6, LPCAT3,
WRNIP1, SAMD4A, LRRN2, ZFP37, CSRP1, ST20, OR5I1, STX2, LOC647070, EMSY, FN3KRP, ACVR1B, H4C1, TECPR2, RPL13A, POLRMT, CHRNA6, MCF2, CAT, N4BP3, PHF8, CEP70, ZBTB5, ACTR1B, ANKRD26,
LYZL6, LOC400084, SCCPDH, GTPBP10, TSPAN9, TMEM97, PRR5, CDADC1, STRADA, TRIM52, TNIP1, IGHG1, MADD, RPL41, F2RL3, TLL2, RPS3A, PARVB, RPS2P45, TBCD, CASKIN2, ZNF813, EIF3F, MAP2K5, PKNOX1,
TRIM17, MADCAM1, KRT32, MATK, C10orf88, TERF2IP, PRUNE1, DHX58, SLC75A1, TF, BANP, FZR1, MSC, ITGB1BP2, MAP3K12, PIAS4, IQCH, RPS10, NDUFA6, CRYGB, POU6F1, RBM34, POLG, NCAPH2, HMG20B,
KLHL1, TRPV5, LMAN2, NAT9, MUC8, TRAP1, BIRC5, KCTD2, SF3B3, ATP5MC2, EEF1A1, TDRD3, ZSWIM8, DPF3, ADGRE3, SLC25A20, WIPF2, PCBD1, OXLD1, NUP85, MTG1, PYCR1, CACNA1S, PARP11, SCAPER,
SIK2, HSF2BP, MLYCD, DNASE2B, FAAP100, TOP2A, HIF3A, SMO, HDAC6, ZNF839, APBA3, GDF11, RPL7A, HEATR3, KCND1, PAPPA2, SLC25A16, PRO2012, ZNF710, LOC100287590, IL24, ZFHX2, PKDREJ, ZNF668, SYDE1
